Organism: Homo sapiens
Source: CM4AI KOLF21J CRISPRi Gene Perturbation Atlas, Harmonizome

Up-regulated genes (253):
ABLIM3, ADAM17, ADAR, AHSG, ALG10B, ALX4, AP5S1, ARR3, ARSI, ASTL, ATOH7, B3GNT3, BEST3, BFSP2, BLZF1, BTG4, C17orf114, C4orf17, C8orf74, CABCOCO1, CAND1, CBX8, CCDC106, CCNI, CDC34,
CDC42BPA, CEP162, CERKL, CFAP184, CFAP45, CHRM4, CIMAP1B, CLDN14, CLUL1, CNTN3, COL20A1, COPZ2, CRHBP, CSRNP2, CTAGE1, CXCR4, CXCR5, CYP27B1, DDIT4, DGCR6, DNMT3B, EBF2, EMX2, ERICH4, ERVV-1,
EXOC3L1, FAM167B, FAM209A, FBXL20, FBXO47, FCRLB, FGFRL1, FKBP10, FLYWCH1, FSTL1, GALR3, GBA3, GJA10, GJA5, GLRX5, GMFG, GNG13, GNG8, GOLGA6L4, GOLM2, GPR158, GPR22, GPR75, GPR83, GPX8,
H3C14, HAPLN2, HBS1L, HES2, HEY1, HLA-DQB2, HMX1, HPGDS, HRG, HTD2, HUS1B, IBSP, INHBC, IP6K3, ITGA8, ITGAM, ITGAX, IYD, JPT1, KCNJ4, KCNK3, KIAA1328, KL, KLK6, KRT16,
KRT86, LBP, LCA5, LGI1, LIF, LILRB5, LINC02798, LIX1, LOC122319696, LOC122455342, LOC124901449, LRMDA, LRRC10B, LRRC46, LRRN4CL, LTB, LY6G6D, LY6L, MAEL, MAGEB3, MAOB, MAP1LC3A, MAPK11, MCF2L2, MED12,
MEP1A, MGAM2, MPL, MRPL45, MS4A15, MSC, MUC20, MUC22, MYO10, MYOT, NDRG1, NDST2, NDUFA7, NMUR2, NOTUM, NPIPB7, NR5A1, NTF4, NXPE2, OLAH, OLFM4, OOSP3, OR10AG1, OR5V1, OR6B1,
ORM2, P2RY8, PADI1, PADI4, PAPOLB, PCDHAC1, PCDHGA11, PDYN, PF4V1, PITX3, PLIN1, PLPP2, PMP2, POGLUT2, POLH, PON1, POPDC2, POU5F2, PPM1D, PPP1R21, PPY, PROC, PROSER3, PRPH, PRR18,
PTF1A, PTP4A3, PTPN22, PYGM, RAB7B, RASD2, RASGRF2, RBP4, RGCC, RHAG, RNF10, ROBO2, RORC, RTCA, RTN4RL1, S100A1, S100A14, SAA2, SAMD15, SCN2B, SEPTIN3, SERPINB8, SHISA3, SKOR2, SLC25A28,
SLC26A1, SLC28A3, SLC35G6, SLC36A2, SLC4A9, SLC8A3, SMYD1, SNAPC5, SPAG8, SRGN, STAB1, STYXL2, SWAP70, SYCP2, SYNPR, TAS1R1, TBC1D3I, TEKTL1, TEX13B, THPO, TLR4, TM4SF4, TMEM132D, TMEM236, TMEM86A,
TMPRSS11D, TNRC6A, TOMT, TRAPPC9, TRIM29, TRIM58, TRPM5, TTLL8, TYR, UBE2L5, UHRF1, ULBP1, UQCC2, USP17L2, UTS2B, VCX, VWA3A, WNT8B, YBX2, YME1L1, ZBTB35, ZMYND19, ZNF526, ZNF552, ZNF582,
ZNF804B, ZNF843, ZNF98

Silenced gene: CH25H
